Organism: Mus musculus
Source: Enrichr library RNAseq Automatic GEO Signatures Mouse
Set type: genes differentially expressed between conditions of a GEO RNA-seq study

Up-regulated or higher (250):
Myot Sh3bgr Ss18l2 Apoo Cldn2 Vma21 Necab1 Hspb3 Smim20 Micos10 Apobec2 Miga1 Cacng1 Ccl21a mt-Nd3 Csrp3 Fap Tpd52l1 Mospd1 Klhl38 Fgfbp1 Eda2r Fhl1 Tnnc1 Gm10705
Sypl1 Smpx Armcx3 Cav1 Atp5me Uqcrc2 Cox6a2 Abracl Traf3ip3 Tspan12 Ogn Dld Rerg Igtp Dtna Ppp1r3c Myl4 Mpp7 Pisd-ps1 Acp1 mt-Nd5 Mmrn1 Sccpdh Acat1 Fhad1
Apool Exoc6 Akr1b10 Nlrp1a Myf6 Mphosph6 Tnnt3 Fabp4 Aopep Fabp5 Gpihbp1 Ap4s1 C1qtnf2 Tceal3 Ckm Map3k7cl Itgb1bp2 Eno1b Tex14 Smim5 Crip1 Oaz1-ps Gm3055 Klhl13 Ugp2
Adprhl1 Tceal7 Lrrc39 Gm5148 AC149090.1 Cavin4 Rpl5 Rarres2 Gm27029 Mgp Kif20b Lsmem1 Emcn Casq2 Pop4 Agtr2 Gm8226 Mlf1 Cd36 Mpc1 Cav3 Mtrnr2l7 Ccn3 Gm2420 G0s2
Dmd Lmod3 Ppp1r3a Med4 Myoz2 Atraid Myoz1 Brinp3 Rbbp8 Fbp2 Ecrg4 Ndufa5 Tekt5 Gadl1 4921524J17Rik Cycs Gng11 Mrpl48 Ccne2 Xlr3a Sfi1 Trdn Ampd1 Atg4a Kbtbd12
Hacd1 Rsrc2 Mtres1 Chodl Emc2 Gm10297 Gm11868 Yipf7 Ces5a Etfbkmt Tnnc2 Dpep1 Enpp6 Eno3 Gm8305 Cfl2 mt-Nd6 Gm19065 Lpar4 Dynlt3 Sln Plaat3 Tmem182 Klhl41 Mme
Uba3 Gucy1b1 Gm5900 Mylpf Sgcg Decr1 Chrna1 C1qtnf3 Acyp2 Uqcrb Gbp2b Otud6b 2310002L09Rik Timm9 Akr1b1 Sparcl1 Atp5mc2 Nuf2 Arl6ip5 Cip2a Polr2i Gm2830 mt-Atp6 Coxfa4 Mdh1
Mtx2 Adh7 Tnni2 Depdc1a Ca3 Gm19498 Rps7 Chrdl1 Gm3500 Ndufb3 Snapin Gm14295 Gm5855 Fndc3c1 Tnfrsf23 Aamdc Prr32 Itm2a Jam3 Ano5 Tceal1 Cdca3 Cth Pam16 B3galt2
Kera Dhrs7c Mustn1 Mrps28 Myl2 Tnmd Lsm6 Rpl3-ps1 Gm11400 Arl4a Eny2 Otogl Gpbp1 Sucla2 Mapk12 Art3 Hadhb Fxr1 Rpl26 Carnmt1 Zfp39 Crtam Myl9 A930003A15Rik Chi3l1
Cox7b Ttk Pkia Klhl4 Kpna2 Syce1 Cavin2 Pigp Psmg2 Gm43302 Mrpl47 Cox8b GM20503 Fabp3 Tecrl Ankrd1 Mpi Gm4735 Esco2 Neil3 GM10715 Tceal8 Acot9 Chn2 Gm15310

Down-regulated or lower (250):
Tmem151b, Ptprz1, Slc30a10, Gfra3, Paqr9, Hoxa7, Agxt2, Pcdh8, Igfbp1, Pklr, Sox2, Apc2, Gys2, Alx4, 2810459M11Rik, Rfx4, Dnajc22, Lrrc75b, Sulf2, Nkx2-2, Olfm2, Prr36, Add2, Micall2, Reep6,
Gm16077, Ambp, Col9a3, Gm15583, Aff2, Adamts18, Ptprt, Mamld1, Aplp1, Efnb2, Ednrb, Cacng4, Gm28437, Tmem59l, Mal, Mims2, Rps6ka1, Iglon5, Samd14, Ajap1, Nfe2, Spta1, Lingo1, Tspoap1, Kif26a,
Scube1, Rasgef1c, Hemgn, Bdh1, Mmd2, Ackr1, Gata1, A2m, Plxnb3, Pcdh1, Map1b, Sim2, Col9a1, Gimd1, Icam4, Itih2, Fabp1, Clstn3, Gm21663, Septin5, Hmgcs2, Nxpe2, Mst1, Zfpm1, Ntsr1,
Doc2b, Cntfr, Serpinc1, Tnc, Aoc3, Lrrc8d, Sall4, Lrrc4b, B4galnt4, Ctdsp2-ps, Rgn, Slit3, Pcdh17, Fblim1, Cacng5, Lgi4, Elovl2, Cldn13, Atp10b, Ephb2, Dlx2, Slc26a1, Apol8, A1cf, Plg,
Kel, Tspo2, Kcna6, Slc2a1, Atp1b1, Adamtsl2, Sbk1, Cyp2c68, Celsr2, Slitrk1, Prdm16, Abcc6, Apoa2, Kif1a, Wscd2, Runx1, Cdh2, Tll1, Ubash3a, Bsn, Serpind1, Daam2, Pcdha11, Moxd1, Adam12,
Ctxnd1, Chd3, Prima1, Rhag, Myh1, Tmem229b, Greb1, Septin3, Nlrp6, Fabp7, Tmed2b, Pls1, Sox5, Ecm1, Hnf4a, Hs3st3b1, Slc25a37, Slit2, Zfp979, Cd248, C8a, Rap1gap, Ttyh1, Mmp9, Gm15429,
Ctse, Fhdc1, Ptpru, Mt2, Vat1l, Apob, Ephb1, Gfi1b, Lrfn1, Serpinf2, Ppbp, Gm16425, Wnt5a, Ascl1, Abcc2, Kalrn, Sox9, Gm8893, Gdf2, Tnfrsf14, Zmiz1, GM20425, Kif21b, Apom, Pou3f1,
Cdh3, Cadm4, Plekhb1, Luzp2, Shc2, Ubb-ps, Pcbp3, St8sia3, Sfrp5, Fat3, Mab21l2, Serpina6, Amot, Sorl1, Slc36a1, Nfasc, Trf, Gpr17, Nacad, Gm19587, Atp7b, Alb, Rhd, Nell2, Ahnak2,
Zfhx2, Itga9, Ermap, Efnb3, Ppp1ccb, Sorcs1, Cux2, Egfl8, Afp, Mgat3, Apof, Sox10, Cbarp, Slc4a1, L1cam, Tal1, Gas7, Pitx1, Cpn2, Gjc3, Kif26b, Scube3, Samd11, Artn, Pwwp4c,
Cdh19, Frzb, Pitx2, Thsd7a, Sema3e, Grina, Col20a1, Tm4sf4, Rhbg, Gm9097, Foxa2, Gm7332, Slc4a8, C8b, Dusp8, Kcnh8, F10, Mpz, Plppr3, Gulo, Shank1, Fgfr2, Slc27a2, Igsf9b, Matn4

Gene list: Synapses Retrograde Protease Signal GSE125490 1
Study: GSE125490
